Organism: Homo sapiens
Source: KnockTF
Method: differential expression after knockdown or knockout of a transcription factor or cofactor; direction is not given

Most changed genes, in the source's order (500):
OR2C3, LRRTM4, PRRT2, NUP210L, LOC100129620, LHFPL5, NCKAP5, LOC100128288, BTLA, KRT5, CCR6, SPMIP2, RAB9BP1, PPP4R3C, PYDC1, PHYHIP, UGT2B4, IQGAP2, BMP3, SOST, TPRG1, DCAF12L2, PRDM9, IFI27, SIAH3,
RSPO1, KLKB1, NPVF, BEST4, IPO11, SERPINB12, FAM3B, C1orf220, CACNA2D2, KCNC1, IL22RA2, HMCN1, LRRC10B, SERPINB2, KRT6A, LOC100294362, KCTD12, SMIM43, MAGEA1, R3HDML, SELENOM, IL13RA2, GCM1, CPA1, ASPN,
KRT20, IL17A, GALNTL5, NECAB1, MEOX2, PID1, CCDC81, UNC45B, SNHG10, IL21, LRP1B, PROX2, H3C8, IGSF22, TCIM, CFC1B, SOX18, SULT1C4, ENPP6, TIPE3, PLEKHO1, RAB3A, ZCWPW2, CAGE1, TULP1,
MUC2, RFPL1S, IGLL5, POM121L10P, IFI44L, MTTP, PDE6C, KRTAP4-11, QPCT, RNF217-AS1, ADIPOQ, LIPI, GLTPD2, IL9, NKAIN3, GAS8-AS1, FCAMR, LRRC25, MPZ, PDCD4, GOLT1A, GALR2, EYA2, ASB15, MYL9,
ZNF584, ZNF596, RAX, SACK1C, IL4I1, GPR146, PBOV1, LIN28B, CCDC140, MX1, MYBPH, LOC400891, PNLIPRP2, TMEM98, ST6GALNAC3, RPTN, PPM1J, SLITRK5, AMDHD1, SEMA3E, NRTN, GPC5, B3GALT4, KIR2DL3, CCL7,
CCDC78, CWH43, CCL17, SNAI1, TECRL, GJB5, PSTPIP1, LRRN1, C15orf62, DYDC1, CCDC68, IL34, ALDH3A1, ALX3, CLCA4, LVRN, SLCO1C1, ERO1B, KIAA0319, WDR17, SAXO1, NEUROG1, FMO6P, RASGRP3, FAM24A,
BST2, HPR, GLI1, BCL7C, MGC2889, MAGEA11, G0S2, C19orf18, H2BC13, SPIC, TRHR, FOXB1, GSG1L, FBXO39, SPN, BTBD18, ZNF205, ZNF513, PLSCR2, CNFN, BTF3P11, PDCL2, SIGLEC9, DCLK2, GRIK4,
TMEM71, CSNK1A1P1, C1QA, LYZL1, SAXO2, GALNT6, ZBBX, TRIM54, KANK4, IGFALS, COL5A1, USP18, MNX1, MYF5, CSTA, CTTNBP2, CELA2B, LOC401052, NLRP6, DEPP1, VAT1L, GNAO1-AS1, ZP1, RGS17, FLACC1,
PABPC4L, ZSWIM4, PDE6H, SLAIN1, ACTL9, ZG16B, ASAP3, ACSM2A, ACOX2, ITIH3, DPH3P1, DYNLT5, ADCY8, C4BPA, RAPGEFL1, LOC285692, COX8C, MYH7, IYD, ADRA1D, PIK3CD-AS1, DAO, DLL1, SCNN1B, IRF7,
C10orf53, EPS8L3, CCR8, CELA1, TBC1D29P, RSPH4A, SPATA1, ABCC12, AIM2, PLVAP, CHGB, PLA1A, CCDC110, AKNA, ARRDC1-AS1, PTPN22, HSH2D, GPX2, SLC28A2, ADAMTS19, IGFBP5, ADRA2A, ANKRD24, FLJ12825, TMEM119,
PCDHGB6, FBLN2, SLC35F4, CEACAM8, EIF4A2, B4GALNT2, TRIM63, GPR45, SCG5, ZNF415, FAM167A-AS1, PRAP1, SLC24A4, RNF175, EMCN, ADAMTS16, CCL16, TASL, DDIT4L, TRIM72, DYSF, DDN, GP9, APCDD1, OLFM3,
VPREB1, AFP, AKR1D1, OR2L13, RD3, MORN5, PAPSS2, SI, CHST7, NTNG2, SLC47A1, LINGO1, TSPYL6, RASGEF1B, PRAME, GDF10, DCHS1, FLT3, H2BC3, USH2A, GUCY2D, NDST4, HAPLN2, FBXL8, RDH5,
VSTM2A, HAO1, LINC02249, NKX2-1, RIPPLY1, SPINK4, ANGPTL1, UBASH3A, RAB12, IPCEF1, SPMAP1, NPHS1, USP20, PANX3, CIROZ, PTGS2, LOC100128239, MYOT, EMX2, CRYM, FAS-AS1, CD247, LRRK2, U2AF1L4, COL12A1,
CRCT1, LHX8, SGPP2, TAS1R1, TAMALIN, RHOH, CD14, TMEM63C, SNORA37, GLIS1, KRT14, KAAG1, GPR3, ATOH1, NACAD, PRG4, GPR183, GRIN3A, PPM1M, DUSP6, CNTN3, CCL26, PGLYRP1, EDN3, TSPO2,
LOC152225, GPBAR1, OXGR1, ZNF154, CD3E, NOD2, CDH12, CAPN14, MIR646HG, PAQR9, CIITA, DNAJC28, FREM2, CDRT15, JCHAIN, NPR2, P2RX7, MMP1, SERPINB7, EPHA6, PRG3, TRARG1, HAS3, ALPI, HOXC12,
IL19, CASP5, KIAA1755, HEG1, SMTNL1, FGFBP3, KRTAP4-4, MYL2, CSRNP3, ANO3, LOC100133315, SMCO1, RND2, DRC12, SHANK1, VN1R5, NANOG, LOC286114, SUN3, CC2D2B, KRT72, ADCY5, GABARAPL3, ANKRD33, AQP8,
STK32B, SLC27A6, POU5F1P4, DRD4, SPATA46, CRIP1, PRSS50, PHOX2B, DMGDH, SLC5A8, PHLDB1, ST8SIA1, VSTM2L, COL17A1, POU6F2, PNPLA1, SPRN, LY6G6E, SLC6A20, ADGRD1, LOC647323, FOLH1B, CDC42EP5, COXFA4L3, PRORSD1P,
OSGIN1, LYVE1, SYCE1, FGF20, TSPAN8, ATXN8OS, FOXN1, CYSLTR2, CCR5, FBXL21P, SPAG6, FGB, GBA1LP, MYO18A, MEOX1, GNRHR2, SERPING1, MSMB, TKTL2, TUBA1A, NPAS1, IGLL1, LRRC37BP1, OBP2B, APBB1,
CNIH2, MAPK4, GABRP, LPA, LHCGR, FSCN2, NKAIN2, LOC100129935, AOAH, PCDHGB7, EMX2OS, SLC22A1, NFE2, AASS, APOA4, TOR2A, PRSS35, LAMA1, LOC388942, TREM2, ZBTB42, MEX3B, KLHL1, NPW, EPSTI1,
SSTR1, SLC10A4, DMBX1, KRTAP4-3, TLR7, TIMM23, IFIT1, LOC644656, HSPB9, TMEM130, GAS2L2, DGAT1, GUCY2F, ISG15, SCGB1A1, WNT2, LOC91450, TMEM191A, EYS, GRIA1, SCUBE1, RASD2, F2, SCG3, CD8A

Perturbed factor: TP63 (DataSet_01_202)
